# mephenesin-4698

Organism: Homo sapiens
Source: Harmonizome dataset CMAP Signatures of Differentially Expressed Genes for Small Molecules
Set type: small molecule perturbation
Association: gene-small molecule associations by differential expression of gene following small molecule perturbation
Measurement: gene expression by microarray

Increased expression (99):
- ADAM15 (ADAM metallopeptidase domain 15)
- ADGRG2 (adhesion G protein-coupled receptor G2)
- AKR1C1 (aldo-keto reductase family 1 member C1)
- AMPD1 (adenosine monophosphate deaminase 1)
- ANGEL2 (angel homolog 2)
- AOX1 (aldehyde oxidase 1)
- ARAP1 (ArfGAP with RhoGAP domain, ankyrin repeat and PH domain 1)
- ARL2BP (ARF like GTPase 2 binding protein)
- ARNT (aryl hydrocarbon receptor nuclear translocator)
- AZGP1 (alpha-2-glycoprotein 1, zinc-binding)
- BLZF1 (basic leucine zipper nuclear factor 1)
- BTF3P11 (basic transcription factor 3 pseudogene 11)
- CALML5 (calmodulin like 5)
- CASP8 (caspase 8)
- CD300C (CD300c molecule)
- CEND1 (cell cycle exit and neuronal differentiation 1)
- CHRNB2 (cholinergic receptor nicotinic beta 2 subunit)
- DAG1 (dystroglycan 1)
- DMP1 (dentin matrix acidic phosphoprotein 1)
- DMXL2 (Dmx like 2)
- DOK4 (docking protein 4)
- DPF1 (double PHD fingers 1)
- EDRF1 (erythroid differentiation regulatory factor 1)
- EMP3 (epithelial membrane protein 3 (MAM blood group))
- EN2 (engrailed homeobox 2)
- FAS (Fas cell surface death receptor)
- FH (fumarate hydratase)
- FRMD1 (FERM domain containing 1)
- GAS2L1 (growth arrest specific 2 like 1)
- GGT1 (gamma-glutamyltransferase 1)
- GID4 (GID complex subunit 4 homolog)
- GLRX3 (glutaredoxin 3)
- GLYR1 (glyoxylate reductase 1 homolog)
- GNE (glucosamine (UDP-N-acetyl)-2-epimerase/N-acetylmannosamine kinase)
- GPLD1 (glycosylphosphatidylinositol specific phospholipase D1)
- H4C1 (H4 clustered histone 1)
- HBB (hemoglobin subunit beta)
- HYAL3 (hyaluronidase 3)
- ICOSLG (inducible T cell costimulator ligand)
- IDUA (alpha-L-iduronidase)
- ITGB3 (integrin subunit beta 3)
- KANSL1L (KAT8 regulatory NSL complex subunit 1 like)
- KRAS (KRas proto-oncogene, GTPase)
- LAMP1 (lysosome associated membrane protein 1)
- LIG3 (DNA ligase 3)
- LRP12 (LDL receptor related protein 12)
- LTBP2 (latent transforming growth factor beta binding protein 2)
- LZTS3 (leucine zipper tumor suppressor family member 3)
- MAPK7 (mitogen-activated protein kinase 7)
- MDM2 (MDM2 proto-oncogene)
- MIA3 (MIA SH3 domain ER export factor 3)
- MMP16 (matrix metallopeptidase 16)
- MST1 (macrophage stimulating 1)
- NBL1 (NBL1, DAN family BMP antagonist)
- NDRG2 (NDRG family member 2)
- NDST1 (N-deacetylase and N-sulfotransferase 1)
- NDUFA2 (NADH:ubiquinone oxidoreductase subunit A2)
- NMT1 (N-myristoyltransferase 1)
- NPC1 (NPC intracellular cholesterol transporter 1)
- OAZ3 (ornithine decarboxylase antizyme 3)
- ORM1 (orosomucoid 1)
- OSGIN2 (oxidative stress induced growth inhibitor family member 2)
- PARVA (parvin alpha)
- PBXIP1 (PBX homeobox interacting protein 1)
- PCDHA6 (protocadherin alpha 6)
- PCNX1 (pecanex 1)
- PDE8B (phosphodiesterase 8B)
- PIK3IP1 (phosphoinositide-3-kinase interacting protein 1)
- PLAC1 (placenta associated 1)
- PLD1 (phospholipase D1)
- PLD2 (phospholipase D2)
- PLEKHF1 (pleckstrin homology and FYVE domain containing 1)
- PSD4 (pleckstrin and Sec7 domain containing 4)
- PTHLH (parathyroid hormone like hormone)
- PTK2B (protein tyrosine kinase 2 beta)
- QKI (QKI, KH domain containing RNA binding)
- RASAL2 (RAS protein activator like 2)
- RECQL5 (RecQ like helicase 5)
- RFXAP (regulatory factor X associated protein)
- RGS12 (regulator of G protein signaling 12)
- RNF122 (ring finger protein 122)
- RNGTT (RNA guanylyltransferase and 5'-phosphatase)
- RPS3A (ribosomal protein S3A)
- RRN3P1 (RRN3 pseudogene 1)
- SCAND2P (SCAN domain containing 2 pseudogene)
- SEMA4G (semaphorin 4G)
- SGCB (sarcoglycan beta)
- SIM2 (SIM bHLH transcription factor 2)
- SLC23A2 (solute carrier family 23 member 2)
- SLC48A1 (solute carrier family 48 member 1)
- SRCAP (Snf2 related CREBBP activator protein)
- SRD5A3 (steroid 5 alpha-reductase 3)
- TDRKH (tudor and KH domain containing)
- TESC (tescalcin)
- TRMT44 (tRNA methyltransferase 44 homolog)
- VTCN1 (V-set domain containing T cell activation inhibitor 1)
- WNK1 (WNK lysine deficient protein kinase 1)
- ZNF304 (zinc finger protein 304)
- ZNF407 (zinc finger protein 407)

Decreased expression (96):
ERO1A, LOC202181, FAM204A, FARP2, ALPK1, YJU2B, H2BC15, TEAD3, TBL1XR1, KDM8, CYP4F11, OPA3, ZDHHC14, TRPM4, CPSF7, GPC3, PRKACG, CEL, JHY, STMN3, PTPRS, HOXC8, RCN1, HCFC1, POLM,
ITPKB, PKD1L1-AS1, SPTLC3, RASSF8, TRPV6, CD82, FLJ21369, NEUROD4, TRAIP, SLC25A21, SLC12A9, PLAT, MBL1P, FBXW4P1, KIAA0319L, DNALI1, RELB, CNGB3, ROBO3, NOL10, S100A9, ATP8B2, AMT, DSPP, MUC3A,
PRB3, RIN1, CRYGC, CCDC69, CD79A, USB1, ZNF623, BBC3, FGF23, DGAT1, TUBA3D, KLF13, GLRA1, SAMD9, H2AC18, DZANK1, TMEM158, KRT31, PPP2R5B, PIM2, ERCC6, BAG4, KLHL28, SP1, HOXA4,
TCTN2, ZNF37BP, NOCT, SNTA1, RAB3IL1, SCML2, HCFC2, TTLL1, CGREF1, PIP5K1A, NHERF2, HMOX1, GNG4, FLJ22184, VGF, NIPAL2, ABL2, ERN2, HSPB6, CDHR2, PMEL
